Organism: Homo sapiens
Source: Harmonizome dataset NIBR DRUG-seq U2OS MoA Box Gene Expression Profiles
Set type: drug perturbation
Association: gene-drug perturbation associations by differential expression of gene following drug perturbation
Measurement: gene expression by RNA-seq

Increased expression (87):
RPL18A, MYL2, CRYAB, ATP6V0B, KISS1, RPS15, RPL28, FAU, HDAC5, RPS5, NDUFA11, SSR4, TIMP1, RPL37A, COX8A, ID3, C19orf33, ALPL, ROMO1, AURKAIP1, IFITM3, SAA2, C12orf57, TMEM160, HMGA1,
COX5B, NDUFB10, PER1, PHPT1, TMEM147, LSM7, MVP, TGM2, DYNLRB1, CIB1, SERPINE1, RPS9, MFGE8, TMEM256, PTP4A3, METRN, GMPR, C1orf198, DPM3, SCAND1, PSMB3, FKBP1A, UBC, RPL13A, TNNT2,
YIF1A, MRPL52, AP2S1, S100A9, PYCR1, PLEC, GUK1, RPLP2, FSTL3, SCNN1A, GSTP1, RHOC, RABGGTA, NNMT, FES, ASL, CSDC2, AGTRAP, APOBEC3B, RABAC1, LRRC75A, NPC2, MDFI, SELENOP, UBA52,
TNNI3, RPS27, MT2A, UBE2C, BIN3, SLC25A6, LRRC8A, UCP2, WDR13, PUSL1, FKBP2, CST3

Decreased expression (170):
POTEF, S100A10, DHRS2, BLOC1S6, SFXN1, ELAVL1, TUBB6, TPM1, VIM, ANP32E, RBM4B, DLGAP5, PCBP1, HNRNPA2B1, YBX1, COASY, TARDBP, HNRNPF, EIF1, WDR45B, SLTM, COA4, TUFT1, KPNA1, PGK1,
SLC25A21, PLPBP, C8orf76, NOC2L, RAN, NDUFAF8, COTL1, PRPF40A, PRIM2, GTF2E2, POGK, KRTAP2-3, ARL8B, SNRPC, NPM1, YIPF6, SSRP1, RBM3, MRPL20, TNPO1, ERH, SNX3, SERF1A, UQCRH, ZNF268,
PARP6, DCBLD2, DNAJC25-GNG10, HNRNPAB, NDN, DCAF13, CEP76, CNN3, PGPEP1, ADO, YBX3, GLRX3, KDELR2, IVNS1ABP, IER5, IER3IP1, GALNT17, PTMA, USP32, LSM10, SDHB, RPL4, FOSL2, GSPT1, PMPCB,
HNRNPD, FHL2, HNRNPK, MSANTD3, UQCRFS1, WBP11, MCU, DNAJC5, AKAP8L, SMG1, VMA22, PKM, ST20-MTHFS, TPT1, CIAO2A, FBXO22, C9orf78, CCT8, STAU1, PFN2, STMN1, PWP2, TRIM7, PAIP1, TMEM167A,
TAF13, VRK2, PPP3CA, OXCT1, PABPC4, HNRNPC, LMNB2, TCEAL8, SMC5, PFDN1, ACTN1, TFDP1, ACTR3, NOLC1, TSPYL1, ASCC3, PRDX3, TOPBP1, MND1, NPPB, FAM219A, MED10, CCNY, DCAF12, MCM3,
BUD13, UCK2, NF1, MCAM, ISCU, IDH3A, HNRNPM, GFOD1, SF3A1, MAP1B, USP47, TOR1AIP2, DDX10, SF3B3, SRSF9, ATP5F1B, NME1-NME2, CFL2, USP34, LAMC1, THEM4, KRT75, NSUN2, RBM4, PAAF1,
VHL, FAM168B, POFUT4, RPL7, CBX1, GSTM4, ZWILCH, HSP90AB1, ACTG1, TRNAU1AP, DHX9, PLEKHM1, TRIM32, SNRPB2, IFT22, MFSD2A, SMIM10L1, MAP3K4, APLP2, RABEPK

Set: AE-11-VB80_10uM
Dose=10uM, N-[(2s,3r)-3-Hydroxy-1-(Hydroxyamino)-1-Oxobutan-2-Yl]-4-(Phenylethynyl)benzamide (Novartis, 59697614)
Link: https://pubchem.ncbi.nlm.nih.gov/compound/59697614
